Set: CPC006 U937 6H-BRD-K37865504-10.0
Species: Homo sapiens
Database: Enrichr library LINCS L1000 Chem Pert
Set type: genes differentially expressed after treatment with a drug or compound
Resource: https://clue.io/

Up-regulated or higher (93):
- AAGAB (alpha and gamma adaptin binding protein)
- ABAT (4-aminobutyrate aminotransferase)
- ABCD3 (ATP binding cassette subfamily D member 3)
- ABR (ABR activator of RhoGEF and GTPase)
- ACSL1 (acyl-CoA synthetase long chain family member 1)
- ACTL7A (actin like 7A)
- AICDA (activation induced cytidine deaminase)
- AKAP1 (A-kinase anchoring protein 1)
- ALOX5AP (arachidonate 5-lipoxygenase activating protein)
- ANKRA2 (ankyrin repeat family A member 2)
- APLNR (apelin receptor)
- APLP1 (amyloid beta precursor like protein 1)
- APOE (apolipoprotein E)
- AQP8 (aquaporin 8)
- ARHGAP12 (Rho GTPase activating protein 12)
- ATP2B1 (ATPase plasma membrane Ca2+ transporting 1)
- BMP3 (bone morphogenetic protein 3)
- CA14 (carbonic anhydrase 14)
- CAPRIN1 (cell cycle associated protein 1)
- CAV1 (caveolin 1)
- CDC14B (cell division cycle 14B)
- CDHR1 (cadherin related family member 1)
- CEP68 (centrosomal protein 68)
- CGREF1 (cell growth regulator with EF-hand domain 1)
- CLOCK (clock circadian regulator)
- CLU (clusterin)
- CNTNAP2 (contactin associated protein 2)
- COL1A1 (collagen type I alpha 1 chain)
- CRB1 (crumbs cell polarity complex component 1)
- CROCCP3 (CROCC pseudogene 3)
- CTBP2 (C-terminal binding protein 2)
- CTSS (cathepsin S)
- CTTN (cortactin)
- DENR (density regulated re-initiation and release factor)
- ELP4 (elongator acetyltransferase complex subunit 4)
- ENSA (endosulfine alpha)
- ERG (ETS transcription factor ERG)
- ERLIN1 (ER lipid raft associated 1)
- EXOSC4 (exosome component 4)
- FRS2 (fibroblast growth factor receptor substrate 2)
- FZR1 (fizzy and cell division cycle 20 related 1)
- HNRNPD (heterogeneous nuclear ribonucleoprotein D)
- HOMER2 (homer scaffold protein 2)
- IDS (iduronate 2-sulfatase)
- IFNA14 (interferon alpha 14)
- IFNA2 (interferon alpha 2)
- IFNGR1 (interferon gamma receptor 1)
- IFT81 (intraflagellar transport 81)
- IL12A (interleukin 12A)
- IMPG1 (interphotoreceptor matrix proteoglycan 1)
- ITGB4 (integrin subunit beta 4)
- ITGBL1 (integrin subunit beta like 1)
- ITPR2 (inositol 1,4,5-trisphosphate receptor type 2)
- ITSN1 (intersectin 1)
- JAK3 (Janus kinase 3)
- JPT2 (Jupiter microtubule associated homolog 2)
- KAZN (kazrin, periplakin interacting protein)
- KCNQ1DN (KCNQ1 downstream neighbor)
- KIAA0319 (KIAA0319)
- KIDINS220 (kinase D interacting substrate 220)
- KLHL21 (kelch like family member 21)
- KNL1 (kinetochore scaffold 1)
- LHX1 (LIM homeobox 1)
- LINC00472 (long independently transcribed non-coding RNA 472)
- MAP7D3 (MAP7 domain containing 3)
- MIA2 (MIA SH3 domain ER export factor 2)
- MRPL24 (mitochondrial ribosomal protein L24)
- MTHFD2 (methylenetetrahydrofolate dehydrogenase (NADP+ dependent) 2, methenyltetrahydrofolate cyclohydrolase)
- NEMP1 (nuclear envelope integral membrane protein 1)
- NOX1 (NADPH oxidase 1)
- NPAS1 (neuronal PAS domain protein 1)
- NRF1 (nuclear respiratory factor 1)
- NRG1 (neuregulin 1)
- NUCB2 (nucleobindin 2)
- NUSAP1 (nucleolar and spindle associated protein 1)
- PACC1 (proton activated chloride channel 1)
- PHGDH (phosphoglycerate dehydrogenase)
- PIH1D1 (PIH1 domain containing 1)
- PKIG (cAMP-dependent protein kinase inhibitor gamma)
- PKP3 (plakophilin 3)
- PTK2B (protein tyrosine kinase 2 beta)
- RSU1 (Ras suppressor protein 1)
- SATB1 (SATB homeobox 1)
- SMYD3 (SET and MYND domain containing 3)
- STX1A (syntaxin 1A)
- SYNGR3 (synaptogyrin 3)
- TAF4 (TATA-box binding protein associated factor 4)
- TBC1D1 (TBC1 domain family member 1)
- TJAP1 (tight junction associated protein 1)
- TNK2 (tyrosine kinase non receptor 2)
- TRAM2 (translocation associated membrane protein 2)
- ZC3H7B (zinc finger CCCH-type containing 7B)
- ZSCAN32 (zinc finger and SCAN domain containing 32)

Down-regulated or lower (62):
ABHD2, EHMT1, HAND2, CLINT1, KCNJ12, CARHSP1, GRM1, H2AZ2, IL16, CAPN2, TMEM242, DOCK9, FKBP4, ANAPC5, HUS1, RAI14, CBLB, TMEM97, SMNDC1, NRAS, ADAMTS8, ATG9A, MRPL19, FAHD2A, ARPC2,
FERMT2, LPGAT1, TFEB, ARNT, LINC00652, COL6A1, CYP3A43, DTX2, TLR8, SNHG20, DICER1, COG7, COCH, GART, CDS2, NCR3, ATP5PO, CREB3L1, VAT1, EXTL3, CEP57, NR3C1, CDK6, BEX4, CDC42BPA,
DNAI1, GABRE, NRIP1, FBP2, GNA11, CDH6, PSMG1, DPP6, CALM1, CORIN, HAVCR1, GDI2
